Gene list: CRCGN015_MCF10A.WT.HP_24H:I10
Species: Homo sapiens
Database: Harmonizome dataset Carcinogenome Chemical Perturbation Carcinogenicity Signatures
Description: aroclor 1260 95.81 um perturbation at 24 h in MCF10A.WT.HP (Carcinogenome)
Set type: small molecule perturbation
Association: gene-small molecule perturbation associations by differential expression of gene following small molecule perturbation
Measurement: gene expression by L1000 assay

Increased expression (27):
- HOXA5 (homeobox A5)
- NRIP1 (nuclear receptor interacting protein 1)
- ADO (2-aminoethanethiol dioxygenase)
- AGR2 (anterior gradient 2, protein disulphide isomerase family member)
- RELB (RELB proto-oncogene, NF-kB subunit)
- PRKCD (protein kinase C delta)
- GNA15 (G protein subunit alpha 15)
- ST3GAL5 (ST3 beta-galactoside alpha-2,3-sialyltransferase 5)
- FPGS (folylpolyglutamate synthase)
- MUC4 (mucin 4, cell surface associated)
- TIAM1 (TIAM Rac1 associated GEF 1)
- CIAO3 (cytosolic iron-sulfur assembly component 3)
- MNAT1 (MNAT1 component of CDK activating kinase)
- CHEK1 (checkpoint kinase 1)
- TPD52L2 (TPD52 like 2)
- HBA1 (hemoglobin subunit alpha 1)
- DNAJB1 (DnaJ heat shock protein family (Hsp40) member B1)
- PLS1 (plastin 1)
- PSMB8 (proteasome 20S subunit beta 8)
- SERPINB3 (serpin family B member 3)
- CASK (calcium/calmodulin dependent serine protein kinase)
- PRDX4 (peroxiredoxin 4)
- TSKU (tsukushi, small leucine rich proteoglycan)
- AMFR (autocrine motility factor receptor)
- BACE2 (beta-secretase 2)
- CHRNA5 (cholinergic receptor nicotinic alpha 5 subunit)
- ITK (IL2 inducible T cell kinase)

Decreased expression (18):
SLC5A6, HMGCR, PCNA, GADD45B, AMT, SYPL1, MACF1, EDN1, TRIB3, TMEM230, SLC27A3, MSMO1, S100A1, TP53BP1, CDHR1, KRT23, BHMT2, LOC122539214
